Gene list: Erdafitinib _NCI-H661
Species: Homo sapiens
Database: Harmonizome dataset Tahoe Therapeutics Tahoe 100M Perturbation Atlas
Description: Erdafitinib perturbation in NCI-H661 cell line (Tahoe Therapeutics)
Set type: drug perturbation
Association: gene-drug perturbation associations by differential expression of gene following drug perturbation
Measurement: gene expression by RNA-seq

Increased expression (100):
COL11A1, COL5A2, CADM2, VIM, HSP90AB1, RPS12, LDHA, ERBB4, RBMS3, CDH6, DST, HSP90AA1, ENO1, RPL23, PDE4D, ZC3HAV1, HSPD1, EEF2, HNRNPC, TRIO, PRKDC, HSP90B1, ITGAV, KTN1, UACA,
B2M, HNRNPA1, GAPDH, HMGA2, RPL31, NAP1L1, MCL1, NDRG1, RPL11, GBE1, ASPH, RIGI, COL3A1, SLC38A2, PABPC1, FN1, BNIP3, ADGRL2, TENM3, RPL37A, MYH9, TTC3, PGK1, SRRM2, CANX,
HNRNPA2B1, RPL26, MKI67, FNDC3A, RPL37, EIF1, TMSB10, PDIA6, ARHGAP5, RPS8, RPL12, IFIH1, FTL, RPL35A, PITPNC1, LAMC1, CDK6, EEF1G, RPL19, ANXA1, HERC4, DDIT4, TPM3, RPL7, SET,
BAZ1A, ADGRV1, USP34, GREB1L, SFTPA2, ATRX, RAD51B, ZSWIM6, P4HA1, RACK1, EXT1, SLC35F5, AGAP1, RPS2, PPFIBP1, RPS6, CD55, SEMA3C, RPL30, RPS17, CALR, PLOD2, BIRC3, LRRFIP1, RPS3

Decreased expression (100):
- HSPA5 (heat shock protein family A (Hsp70) member 5)
- NTM (neurotrimin)
- BACH2 (BACH transcriptional regulator 2)
- GPC3 (glypican 3)
- TSC22D2 (TSC22 domain family member 2)
- CDH10 (cadherin 10)
- MRPS30 (mitochondrial ribosomal protein S30)
- RFPL4B (ret finger protein like 4B)
- POTEF (POTE ankyrin domain family member F)
- MTF2 (metal response element binding transcription factor 2)
- RBM39 (RNA binding motif protein 39)
- THOC2 (THO complex subunit 2)
- ANKRD33B (ankyrin repeat domain 33B)
- STRN3 (striatin 3)
- PEG10 (paternally expressed 10)
- RHEB (Ras homolog, mTORC1 binding)
- BTG3 (BTG anti-proliferation factor 3)
- ZFAND3 (zinc finger AN1-type containing 3)
- SCN9A (sodium voltage-gated channel alpha subunit 9)
- ELF2 (E74 like ETS transcription factor 2)
- HNRNPD (heterogeneous nuclear ribonucleoprotein D)
- ACSL3 (acyl-CoA synthetase long chain family member 3)
- NOP58 (NOP58 ribonucleoprotein)
- PLPP1 (phospholipid phosphatase 1)
- CXADR (CXADR cell adhesion molecule)
- MAP4 (microtubule associated protein 4)
- GARS1 (glycyl-tRNA synthetase 1)
- USP3 (ubiquitin specific peptidase 3)
- VPS54 (VPS54 subunit of GARP complex)
- EMP1 (epithelial membrane protein 1)
- GALNTL6 (polypeptide N-acetylgalactosaminyltransferase like 6)
- IRF2BP2 (interferon regulatory factor 2 binding protein 2)
- PHIP (PHIP subunit of CUL4-Ring ligase complex)
- COTL1 (coactosin like F-actin binding protein 1)
- TENM2 (teneurin transmembrane protein 2)
- TMEM64 (transmembrane protein 64)
- KIF13A (kinesin family member 13A)
- KDM5B (lysine demethylase 5B)
- ZNF385D (zinc finger protein 385D)
- NUCKS1 (nuclear casein kinase and cyclin dependent kinase substrate 1)
- RAI1 (retinoic acid induced 1)
- WASF2 (WASP family member 2)
- G2E3 (G2/M-phase specific E3 ubiquitin protein ligase)
- HS6ST2 (heparan sulfate 6-O-sulfotransferase 2)
- KHDRBS1 (KH RNA binding domain containing, signal transduction associated 1)
- LRRC4C (leucine rich repeat containing 4C)
- TCEA1 (transcription elongation factor A1)
- GPCPD1 (glycerophosphocholine phosphodiesterase 1)
- TOX (thymocyte selection associated high mobility group box)
- PPP4R1 (protein phosphatase 4 regulatory subunit 1)
- SF3B2 (splicing factor 3b subunit 2)
- DYNC2H1 (dynein cytoplasmic 2 heavy chain 1)
- CECR2 (CECR2 histone acetyl-lysine reader)
- HNRNPL (heterogeneous nuclear ribonucleoprotein L)
- PUM1 (pumilio RNA binding family member 1)
- PRKD1 (protein kinase D1)
- PSPC1 (paraspeckle component 1)
- MARCKS (myristoylated alanine rich protein kinase C substrate)
- CNRIP1 (cannabinoid receptor interacting protein 1)
- CALCR (calcitonin receptor)
- MIB1 (MIB E3 ubiquitin protein ligase 1)
- PDS5A (PDS5 cohesin associated factor A)
- DYRK1A (dual specificity tyrosine phosphorylation regulated kinase 1A)
- RPL6 (ribosomal protein L6)
- NEMF (nuclear export mediator factor)
- APP (amyloid beta precursor protein)
- ASNS (asparagine synthetase (glutamine-hydrolyzing))
- DPPA4 (developmental pluripotency associated 4)
- POU3F2 (POU class 3 homeobox 2)
- ACTG1 (actin gamma 1)
- BRMS1L (BRMS1 like transcriptional repressor)
- PRR11 (proline rich 11)
- ADNP (activity dependent neuroprotector homeobox)
- NR6A1 (nuclear receptor subfamily 6 group A member 1)
- CRY1 (cryptochrome circadian regulator 1)
- C1orf21 (chromosome 1 open reading frame 21)
- ECT2 (epithelial cell transforming 2)
- CAMTA1 (calmodulin binding transcription activator 1)
- URI1 (URI1 prefoldin like chaperone)
- ANK2 (ankyrin 2)
- CCN2 (cellular communication network factor 2)
- PPM1B (protein phosphatase, Mg2+/Mn2+ dependent 1B)
- FBXO9 (F-box protein 9)
- RHOH (ras homolog family member H)
- LYPLA1 (lysophospholipase 1)
- SPPL3 (signal peptide peptidase like 3)
- HMGCS1 (3-hydroxy-3-methylglutaryl-CoA synthase 1)
- TP53BP2 (tumor protein p53 binding protein 2)
- TMEM87A (transmembrane protein 87A)
- CHD1 (chromodomain helicase DNA binding protein 1)
- PDSS2 (decaprenyl diphosphate synthase subunit 2)
- ARL13B (ARF like GTPase 13B)
- KDM3A (lysine demethylase 3A)
- YARS1 (tyrosyl-tRNA synthetase 1)
- GRM1 (glutamate metabotropic receptor 1)
- CDH4 (cadherin 4)
- RPF2 (ribosome production factor 2 homolog)
- RLF (RLF zinc finger)
- USP53 (ubiquitin specific peptidase 53)
- TBCB (tubulin folding cofactor B)
